Organism: Homo sapiens
Source: Harmonizome dataset LINCS L1000 CMAP Chemical Perturbation Consensus Signatures
Set type: small molecule perturbation
Association: gene-small molecule associations by differential expression of gene following small molecule perturbation
Measurement: gene expression by L1000 assay

Increased expression (43):
- FRS2 (fibroblast growth factor receptor substrate 2)
- PAICS (phosphoribosylaminoimidazole carboxylase and phosphoribosylaminoimidazolesuccinocarboxamide synthase)
- VIPR1 (vasoactive intestinal peptide receptor 1)
- DHRS7 (dehydrogenase/reductase 7)
- SPR (sepiapterin reductase)
- BCAT1 (branched chain amino acid transaminase 1)
- NGRN (neugrin, neurite outgrowth associated)
- NPPA (natriuretic peptide A)
- ZNF556 (zinc finger protein 556)
- SEMA4A (semaphorin 4A)
- PNOC (prepronociceptin)
- RNF4 (ring finger protein 4)
- RGS13 (regulator of G protein signaling 13)
- BCL6 (BCL6 transcription repressor)
- KRT83 (keratin 83)
- HECW1 (HECT, C2 and WW domain containing E3 ubiquitin protein ligase 1)
- UBE2J1 (ubiquitin conjugating enzyme E2 J1)
- SEL1L3 (SEL1L family member 3)
- ANKHD1 (ankyrin repeat and KH domain containing 1)
- PIK3R2 (phosphoinositide-3-kinase regulatory subunit 2)
- DCTN4 (dynactin subunit 4)
- PCDHB13 (protocadherin beta 13)
- IREB2 (iron responsive element binding protein 2)
- CLCN2 (chloride voltage-gated channel 2)
- RALGPS2 (Ral GEF with PH domain and SH3 binding motif 2)
- CSRNP3 (cysteine and serine rich nuclear protein 3)
- MEF2C (myocyte enhancer factor 2C)
- NOX3 (NADPH oxidase 3)
- SLC13A3 (solute carrier family 13 member 3)
- KANSL3 (KAT8 regulatory NSL complex subunit 3)
- FAM66D (family with sequence similarity 66 member D)
- PCDHB3 (protocadherin beta 3)
- RHOH (ras homolog family member H)
- GTPBP3 (GTP binding protein 3, mitochondrial)
- RPL39L (ribosomal protein L39 like)
- SNX10 (sorting nexin 10)
- QSER1 (glutamine and serine rich 1)
- TBC1D1 (TBC1 domain family member 1)
- MAB21L2 (mab-21 like 2)
- SDK2 (sidekick cell adhesion molecule 2)
- IPCEF1 (interaction protein for cytohesin exchange factors 1)
- ACOX1 (acyl-CoA oxidase 1)
- MYL10 (myosin light chain 10)

Decreased expression (42):
PAFAH1B1, DRAP1, WASHC4, SFRP4, MAN1A2, SMC6, RAB3B, MAT2A, GHRHR, PNKP, ABRAXAS2, ITFG1, TIMM22, COMP, ZBTB16, ZBTB18, SPOCK1, EXOC2, PAK3, ARL2BP, ARMH3, KDM4C, EPS15, PLIN1, SFI1,
DHX57, CTNS, RANBP17, CSH1, ADIPOQ, MATN3, LZTFL1, MTMR9, OSBPL8, TCL1B, CSHL1, PTPRE, HTR7P1, SERPINF1, NLRP2, GPATCH2, RRP12

Set: BRD-K00347903
